Gene set: LJP006 BT20 24H-HG-6-64-01-1.11
Species: Homo sapiens
Database: Enrichr library LINCS L1000 Chem Pert
Set type: genes differentially expressed after treatment with a drug or compound
Resource: https://clue.io/

Up-regulated or higher (38):
AARS1, ADA, ALDH3A2, ALOX5AP, ASNS, BEX1, CA12, CHAC1, CHI3L1, CTSG, DAPK1, DDIT4, ENPP2, FADS2, FDFT1, GDF15, GJA1, GLRX, H1-0, H1-2, H2AC6, HMGCS1, HSD17B4, KDM3A, MAOB,
NEAT1, PECR, PHGDH, PLCB1, PLSCR4, SCD, SCGB2A2, SELENOP, SLC7A11, SRGN, TMEM135, TSC22D3, ZBTB20

Down-regulated or lower (73):
- ALDH1A3 (aldehyde dehydrogenase 1 family member A3)
- AMFR (autocrine motility factor receptor)
- ANXA3 (annexin A3)
- AQP3 (aquaporin 3 (Gill blood group))
- AREG (amphiregulin)
- ATF3 (activating transcription factor 3)
- ATF5 (activating transcription factor 5)
- BNIP3 (BCL2 interacting protein 3)
- BZW2 (basic leucine zipper and W2 domains 2)
- C7 (complement C7)
- CAV2 (caveolin 2)
- CCN1 (cellular communication network factor 1)
- CEMIP2 (cell migration inducing hyaluronidase 2)
- CPB1 (carboxypeptidase B1)
- CYP1B1 (cytochrome P450 family 1 subfamily B member 1)
- DKK3 (dickkopf Wnt signaling pathway inhibitor 3)
- DLX2 (distal-less homeobox 2)
- EGR2 (early growth response 2)
- F3 (coagulation factor III, tissue factor)
- FHL2 (four and a half LIM domains 2)
- FILIP1L (filamin A interacting protein 1 like)
- FOSB (FosB proto-oncogene, AP-1 transcription factor subunit)
- FOSL1 (FOS like 1, AP-1 transcription factor subunit)
- GADD45A (growth arrest and DNA damage inducible alpha)
- GNAS (GNAS complex locus)
- GPRC5A (G protein-coupled receptor class C group 5 member A)
- HOPX (HOP homeobox)
- IGFBP7 (insulin like growth factor binding protein 7)
- IL18 (interleukin 18)
- ISL1 (ISL LIM homeobox 1)
- JUN (Jun proto-oncogene, AP-1 transcription factor subunit)
- JUP (junction plakoglobin)
- KLF4 (KLF transcription factor 4)
- KRT17 (keratin 17)
- L1CAM (L1 cell adhesion molecule)
- LAMB3 (laminin subunit beta 3)
- LAMC2 (laminin subunit gamma 2)
- MET (MET proto-oncogene, receptor tyrosine kinase)
- MICAL2 (microtubule associated monooxygenase, calponin and LIM domain containing 2)
- MIR22HG (MIR22 host gene)
- MMP12 (matrix metallopeptidase 12)
- MSLN (mesothelin)
- MYH11 (myosin heavy chain 11)
- MYL9 (myosin light chain 9)
- NEFH (neurofilament heavy chain)
- NPTX1 (neuronal pentraxin 1)
- NR4A2 (nuclear receptor subfamily 4 group A member 2)
- NRIP1 (nuclear receptor interacting protein 1)
- NUAK1 (NUAK family kinase 1)
- PPIF (peptidylprolyl isomerase F)
- PTMA (prothymosin alpha)
- S100A2 (S100 calcium binding protein A2)
- SDC4 (syndecan 4)
- SEMA3C (semaphorin 3C)
- SERPINB5 (serpin family B member 5)
- SERPINE1 (serpin family E member 1)
- SFN (stratifin)
- SFTPA2 (surfactant protein A2)
- SPINK1 (serine peptidase inhibitor Kazal type 1)
- TACSTD2 (tumor associated calcium signal transducer 2)
- TAGLN (transgelin)
- TFAP2B (transcription factor AP-2 beta)
- TFPI2 (tissue factor pathway inhibitor 2)
- THBS1 (thrombospondin 1)
- TIMP1 (TIMP metallopeptidase inhibitor 1)
- TM4SF1 (transmembrane 4 L six family member 1)
- TPM1 (tropomyosin 1)
- TPM2 (tropomyosin 2)
- TRIM29 (tripartite motif containing 29)
- TSPYL5 (TSPY like 5)
- TUBB2A (tubulin beta 2A class IIa)
- TUBB3 (tubulin beta 3 class III)
- TUBB6 (tubulin beta 6 class V)
